Organism: Homo sapiens
Source: Harmonizome dataset LINCS L1000 CMAP Chemical Perturbation Consensus Signatures
Set type: small molecule perturbation
Association: gene-small molecule associations by differential expression of gene following small molecule perturbation
Measurement: gene expression by L1000 assay

Increased expression (11):
EGR1, FOS, TIPARP, GADD45B, NUP58, PTBP2, ZMYM5, KDM5B, TSC22D2, MCM2, GMEB1

Decreased expression (1):
HSPA8

Gene list: ouabain
